Compound: hexylcaine
Species: Homo sapiens
Database: DSigDB
Evidence: expression signature from Connectivity Map microarrays

Down in HL60 cells (32):
- ATP6V1G2-DDX39B (ATP6V1G2-DDX39B readthrough (NMD candidate))
- BAZ1B (bromodomain adjacent to zinc finger domain 1B)
- BLTP2 (bridge-like lipid transfer protein family member 2)
- CARHSP1 (calcium regulated heat stable protein 1)
- CHD4 (chromodomain helicase DNA binding protein 4)
- COG5 (component of oligomeric golgi complex 5)
- DCAF7 (DDB1 and CUL4 associated factor 7)
- DDX39B (DExD-box helicase 39B)
- EIF5A (eukaryotic translation initiation factor 5A)
- FUS (FUS DNA/RNA binding protein)
- IQGAP1 (IQ motif containing GTPase activating protein 1)
- LINC00273 (long independently transcribed non-coding RNA 273)
- LYST (lysosomal trafficking regulator)
- NAA15 (N-alpha-acetyltransferase 15, NatA auxiliary subunit)
- PLEKHA2 (pleckstrin homology domain containing A2)
- PSME4 (proteasome activator subunit 4)
- SCAF11 (SR-related CTD associated factor 11)
- SDF2L1 (stromal cell derived factor 2 like 1)
- SF1 (splicing factor 1)
- SLC25A36 (solute carrier family 25 member 36)
- SLC7A1 (solute carrier family 7 member 1)
- SMARCC1 (SWI/SNF related BAF chromatin remodeling complex subunit C1)
- SMG7 (SMG7 nonsense mediated mRNA decay factor)
- SNORD84 (small nucleolar RNA, C/D box 84)
- TBL1X (transducin beta like 1 X-linked)
- TGIF2 (TGFB induced factor homeobox 2)
- TPR (translocated promoter region, nuclear basket protein)
- UBN1 (ubinuclein 1)
- USP10 (ubiquitin specific peptidase 10)
- WDR76 (WD repeat domain 76)
- WNK1 (WNK lysine deficient protein kinase 1)
- WSB1 (WD repeat and SOCS box containing 1)

Up in HL60 cells (7):
- APP (amyloid beta precursor protein)
- ZNF440 (zinc finger protein 440)
- DMP1 (dentin matrix acidic phosphoprotein 1)
- SSX1 (SSX family member 1)
- SIX3 (SIX homeobox 3)
- POLH (DNA polymerase eta)
- PTGER3 (prostaglandin E receptor 3)

Down in PC3 cells (1):
- RAD23B (RAD23 nucleotide excision repair protein B)
